# Selinexor _SNU-1

Organism: Homo sapiens
Source: Harmonizome dataset Tahoe Therapeutics Tahoe 100M Perturbation Atlas
Set type: drug perturbation
Association: gene-drug perturbation associations by differential expression of gene following drug perturbation
Measurement: gene expression by RNA-seq

Selinexor perturbation in SNU-1 cell line (Tahoe Therapeutics)

Increased expression (100):
- HDAC9 (histone deacetylase 9)
- VCL (vinculin)
- INPP4B (inositol polyphosphate-4-phosphatase type II B)
- XPO1 (exportin 1)
- PDE4D (phosphodiesterase 4D)
- PDGFC (platelet derived growth factor C)
- PCCA (propionyl-CoA carboxylase subunit alpha)
- TPST1 (tyrosylprotein sulfotransferase 1)
- CITED2 (Cbp/p300 interacting transactivator with ED-rich tail 2)
- ELF2 (E74 like ETS transcription factor 2)
- PDE4B (phosphodiesterase 4B)
- SAMD4A (sterile alpha motif domain containing 4A)
- MEF2A (myocyte enhancer factor 2A)
- ZNF608 (zinc finger protein 608)
- EEF2 (eukaryotic translation elongation factor 2)
- ANXA1 (annexin A1)
- SCD (stearoyl-CoA desaturase)
- SQSTM1 (sequestosome 1)
- FNDC3B (fibronectin type III domain containing 3B)
- SLC38A2 (solute carrier family 38 member 2)
- CCNL1 (cyclin L1)
- B2M (beta-2-microglobulin)
- TPM4 (tropomyosin 4)
- NAMPT (nicotinamide phosphoribosyltransferase)
- ANK2 (ankyrin 2)
- MINDY2 (MINDY lysine 48 deubiquitinase 2)
- PLPP3 (phospholipid phosphatase 3)
- EZR (ezrin)
- PTPRN2 (protein tyrosine phosphatase receptor type N2)
- ZFP36L1 (ZFP36 like 1 zinc finger CCCH-type)
- DGKH (diacylglycerol kinase eta)
- OGA (O-GlcNAcase)
- ADAM9 (ADAM metallopeptidase domain 9)
- DSCAM (DS cell adhesion molecule)
- EEF1A1 (eukaryotic translation elongation factor 1 alpha 1)
- SERPINB1 (serpin family B member 1)
- SSBP2 (single stranded DNA binding protein 2)
- ZFAND3 (zinc finger AN1-type containing 3)
- DSTN (destrin, actin depolymerizing factor)
- PRTG (protogenin)
- NFAT5 (nuclear factor of activated T cells 5)
- CORO1C (coronin 1C)
- PPP1R15A (protein phosphatase 1 regulatory subunit 15A)
- GOLGA4 (golgin A4)
- NFKB1 (nuclear factor kappa B subunit 1)
- EPS8 (EGFR pathway substrate 8, signaling adaptor)
- HSPA8 (heat shock protein family A (Hsp70) member 8)
- ENOX1 (ecto-NOX disulfide-thiol exchanger 1)
- NCOA3 (nuclear receptor coactivator 3)
- HNRNPDL (heterogeneous nuclear ribonucleoprotein D like)
- CSF1 (colony stimulating factor 1)
- UBE2H (ubiquitin conjugating enzyme E2 H)
- ANO10 (anoctamin 10)
- TXNIP (thioredoxin interacting protein)
- YTHDC1 (YTH N6-methyladenosine RNA binding protein C1)
- ARID5B (AT-rich interaction domain 5B)
- GPCPD1 (glycerophosphocholine phosphodiesterase 1)
- DAPK3 (death associated protein kinase 3)
- KMT2E (lysine methyltransferase 2E (inactive))
- STAT1 (signal transducer and activator of transcription 1)
- HACD2 (3-hydroxyacyl-CoA dehydratase 2)
- ABCA5 (ATP binding cassette subfamily A member 5)
- MBNL2 (muscleblind like splicing regulator 2)
- RPL3 (ribosomal protein L3)
- GATA6 (GATA binding protein 6)
- HSP90AB1 (heat shock protein 90 alpha family class B member 1)
- MAST2 (microtubule associated serine/threonine kinase 2)
- FGD4 (FYVE, RhoGEF and PH domain containing 4)
- DMXL1 (Dmx like 1)
- ARL15 (ARF like GTPase 15)
- HDGF (heparin binding growth factor)
- ZNF292 (zinc finger protein 292)
- EGFR (epidermal growth factor receptor)
- NFKBIA (NFKB inhibitor alpha)
- NUP153 (nucleoporin 153)
- DHX36 (DEAH-box helicase 36)
- PAPOLA (poly(A) polymerase alpha)
- STAT3 (signal transducer and activator of transcription 3)
- RBMS2 (RNA binding motif single stranded interacting protein 2)
- TRIM24 (tripartite motif containing 24)
- STX8 (syntaxin 8)
- NCEH1 (neutral cholesterol ester hydrolase 1)
- SPPL3 (signal peptide peptidase like 3)
- PICALM (phosphatidylinositol binding clathrin assembly protein)
- NDUFV2 (NADH:ubiquinone oxidoreductase core subunit V2)
- FOXP1 (forkhead box P1)
- PRRC2C (proline rich coiled-coil 2C)
- PTEN (phosphatase and tensin homolog)
- MAPK1IP1L (mitogen-activated protein kinase 1 interacting protein 1 like)
- LPP (LIM domain containing preferred translocation partner in lipoma)
- PLK2 (polo like kinase 2)
- SIPA1L2 (signal induced proliferation associated 1 like 2)
- MLLT10 (MLLT10 histone lysine methyltransferase DOT1L cofactor)
- MED13L (mediator complex subunit 13L)
- PDZRN3 (PDZ domain containing ring finger 3)
- DOCK6 (dedicator of cytokinesis 6)
- LDHA (lactate dehydrogenase A)
- TFG (trafficking from ER to golgi regulator)
- PLEKHA4 (pleckstrin homology domain containing A4)
- FAR1 (fatty acyl-CoA reductase 1)

Decreased expression (100):
- RBMS3 (RNA binding motif single stranded interacting protein 3)
- AHNAK (AHNAK nucleoprotein)
- IMMP2L (inner mitochondrial membrane peptidase subunit 2)
- MDM2 (MDM2 proto-oncogene)
- GBE1 (1,4-alpha-glucan branching enzyme 1)
- NAV2 (neuron navigator 2)
- AGAP1 (ArfGAP with GTPase domain, ankyrin repeat and PH domain 1)
- CACNB4 (calcium voltage-gated channel auxiliary subunit beta 4)
- FLNB (filamin B)
- DIAPH3 (diaphanous related formin 3)
- CPED1 (cadherin like and PC-esterase domain containing 1)
- CCND1 (cyclin D1)
- TTC28 (tetratricopeptide repeat domain 28)
- TPT1 (tumor protein, translationally-controlled 1)
- DLG1 (discs large MAGUK scaffold protein 1)
- PTMA (prothymosin alpha)
- SMC4 (structural maintenance of chromosomes 4)
- HSP90AA1 (heat shock protein 90 alpha family class A member 1)
- SDK1 (sidekick cell adhesion molecule 1)
- TJP1 (tight junction protein 1)
- MKI67 (marker of proliferation Ki-67)
- TAS2R14 (taste 2 receptor member 14)
- GLI3 (GLI family zinc finger 3)
- NFIA (nuclear factor I A)
- RFC3 (replication factor C subunit 3)
- RPS6 (ribosomal protein S6)
- ALDH3A2 (aldehyde dehydrogenase 3 family member A2)
- TBC1D22A (TBC1 domain family member 22A)
- TOP2A (DNA topoisomerase II alpha)
- B3GALT1 (beta-1,3-galactosyltransferase 1)
- NPAS2 (neuronal PAS domain protein 2)
- PRELID2 (PRELI domain containing 2)
- ZNF438 (zinc finger protein 438)
- RRBP1 (ribosome binding protein 1)
- RPLP0 (ribosomal protein lateral stalk subunit P0)
- ARL6IP1 (ARL6 interacting reticulophagy regulator 1)
- CAMK1D (calcium/calmodulin dependent protein kinase ID)
- DENND1A (DENN domain containing 1A)
- GLI2 (GLI family zinc finger 2)
- CENPF (centromere protein F)
- DOCK1 (dedicator of cytokinesis 1)
- MTHFD1L (methylenetetrahydrofolate dehydrogenase (NADP+ dependent) 1 like)
- RPL35A (ribosomal protein L35a)
- ZMYND8 (zinc finger MYND-type containing 8)
- MYO5C (myosin VC)
- CENPE (centromere protein E)
- SMC3 (structural maintenance of chromosomes 3)
- SMYD3 (SET and MYND domain containing 3)
- CSE1L (chromosome segregation 1 like)
- CUX1 (cut like homeobox 1)
- RPLP1 (ribosomal protein lateral stalk subunit P1)
- RAPGEF6 (Rap guanine nucleotide exchange factor 6)
- NSD2 (nuclear receptor binding SET domain protein 2)
- HJURP (Holliday junction recognition protein)
- RRM2 (ribonucleotide reductase regulatory subunit M2)
- LCORL (ligand dependent nuclear receptor corepressor like)
- CAMTA1 (calmodulin binding transcription activator 1)
- DIAPH2 (diaphanous related formin 2)
- ALDH1A2 (aldehyde dehydrogenase 1 family member A2)
- RPS8 (ribosomal protein S8)
- RPL37A (ribosomal protein L37a)
- ECT2 (epithelial cell transforming 2)
- RERE (arginine-glutamic acid dipeptide repeats)
- EBNA1BP2 (EBNA1 binding protein 2)
- GCNT1 (glucosaminyl (N-acetyl) transferase 1)
- RPL26 (ribosomal protein L26)
- RAD18 (RAD18 E3 ubiquitin protein ligase)
- ZMYM2 (zinc finger MYM-type containing 2)
- GNAS (GNAS complex locus)
- ANKRD11 (ankyrin repeat domain 11)
- NUCKS1 (nuclear casein kinase and cyclin dependent kinase substrate 1)
- HSPA5 (heat shock protein family A (Hsp70) member 5)
- UNC13A (unc-13 homolog A)
- CKAP5 (cytoskeleton associated protein 5)
- BCOR (BCL6 corepressor)
- BPTF (bromodomain PHD finger transcription factor)
- GALNT5 (polypeptide N-acetylgalactosaminyltransferase 5)
- MSI2 (musashi RNA binding protein 2)
- GNAQ (G protein subunit alpha q)
- HNRNPA2B1 (heterogeneous nuclear ribonucleoprotein A2/B1)
- ANKRD12 (ankyrin repeat domain 12)
- CALM2 (calmodulin 2)
- PSPC1 (paraspeckle component 1)
- ASPM (assembly factor for spindle microtubules)
- DPYD (dihydropyrimidine dehydrogenase)
- SCLT1 (sodium channel and clathrin linker 1)
- PTPRG (protein tyrosine phosphatase receptor type G)
- PATJ (PATJ crumbs cell polarity complex component)
- RPL34 (ribosomal protein L34)
- ACTG1 (actin gamma 1)
- MYO5A (myosin VA)
- EIF4G3 (eukaryotic translation initiation factor 4 gamma 3)
- SOX6 (SRY-box transcription factor 6)
- GAPDH (glyceraldehyde-3-phosphate dehydrogenase)
- BABAM2 (BRISC and BRCA1 A complex member 2)
- RPS19 (ribosomal protein S19)
- WSB1 (WD repeat and SOCS box containing 1)
- GNPDA1 (glucosamine-6-phosphate deaminase 1)
- INTS6 (integrator complex subunit 6)
- DOCK3 (dedicator of cytokinesis 3)
